LJP009 PC3 24H-CGP-60474-0.37
Homo sapiens, Enrichr library LINCS L1000 Chem Pert

Set type: genes differentially expressed after treatment with a drug or compound
Resource: https://clue.io/

Up-regulated or higher (200):
CCN1 TGFB1 SORD IGFBP3 CTTN TIMP3 LAMP2 IFITM1 TMEM259 NTS LOX SERPINE1 HSD17B4 CD47 TTC3 ISYNA1 EIF5A AKR7A2 ATP6V0B SSR4 ZNF331 DYNLT3 SEL1L3 GNS AP3S1
XAF1 COL6A1 NR4A1 ADI1 MCUR1 PLD3 VAMP7 COLEC12 TBC1D9 GUK1 FMO2 NUCB1 GOLGA8A CXCL8 AP2S1 LAMP1 EIF4G3 CADM1 CCN2 AOX1 CTSB SH3GLB2 EPB41L3 TBC1D9B DNPH1
MXI1 TUSC3 QDPR UBE2M PAN2 FAM162A GFUS POLR2E SELENOP MDFIC BBLN SERPINA5 LEPR DST ENOSF1 IFI44 PDCD4 PTN ATP5F1D ADH1B EGFL6 ITGB5 INHBA CYP4B1 CREG1
COL11A1 IFI44L IL6ST ADIPOR1 BEX1 P4HTM AHCY JUND ATP2C1 CXADR RTN1 SNX10 RPL31 TMEM14B TMBIM6 CTSD FGFR4 PSENEN SPCS1 MAN2B1 SLC6A8 FBN1 RTN3 GBP1 LGALS3BP
MXRA7 RSAD2 ZSCAN18 ACP5 MAGEA6 NFKB2 CLU CXCL2 LAPTM4B NME4 SEMA3C ADD3 HSPD1 CXCL3 CPVL GLUD2 STC1 PFKM LAMP3 GDE1 TNFSF10 KDELR1 CRTAP CXCL10 PPT1
NR2F1 RABAC1 FOLR1 RNF130 IFITM3 COL1A1 HSDL2 GPNMB PRSS21 GPX3 FOSB RGS1 SLC25A5 RELN FBLN1 PTGS1 TMT1A OAT LRBA ANXA1 FIS1 P4HB ERMP1 NMU TM7SF2
GLUD1 PDK4 BAG1 UCHL1 SLC39A6 LTBP3 AQP1 DUSP1 SCD CDH6 CYBRD1 SCD5 AMFR EGR1 ISG15 HEXB DCTD NR4A2 SLIT2 EID1 MEIS1 RBP1 GNB5 SIK1 SCARB2
TXNL4A IFIT1 H1-2 TMEM38B NPC2 FLNA ATF3 IFI6 SLC39A8 GM2A MT1F ENO2 APLP2 UQCRQ PSPH ANOS1 METRN DDOST NDUFA1 ATP2B1 TPP1 SYT1 SFRP4 PROS1 ARL3

Down-regulated or lower (128):
ABCF3, ACBD3, AKAP1, ATP1B1, AURKA, AUTS2, BAG3, BLCAP, BTG1, CALML5, CANT1, CASP7, CCNA2, CCNB2, CD24, CDC20, CDC25A, CDC25B, CDCA4, CDK1, CEACAM1, CEACAM5, CEACAM6, CELF1, CHORDC1,
CX3CR1, DDX56, DNAJB1, DTX4, DUSP4, DUSP6, DUSP7, DYRK1A, ENC1, FERMT1, FOSL1, GABRP, GINS1, GLRX, GOSR1, GSPT2, H2AX, HSD17B2, HSPA8, HSPH1, IL1R2, ISG20L2, IST1, ITPKB, JMJD6,
KIF14, KLK11, KRT15, KRT23, KRT6B, LTF, MARCKSL1, MB, MKNK2, MRPL57, MUC5B, NES, NGDN, NOL11, NOP56, NRN1, NSFL1C, NUP62, PAX5, PCLAF, PCNA, PDS5B, PHLDA2, PKP1, PLCXD1,
PLK1, PLPP3, PNP, POLE2, POU2AF1, PSMD11, PTPRE, PTRH2, PUF60, RAE1, RASSF2, RFTN1, RGS2, RIN2, RIOX1, RNPS1, RREB1, RRM2, S100A12, S100A7, S100A8, S100A9, S100P, SCAF8, SERPINB5,
SLC5A3, SLN, SMAD1, SNRPB, SNRPB2, SOX9, SPINK1, SPRR1A, SUV39H1, TACC2, TFAP2C, TIMM9, TIMP4, TLE1, TMEM97, TUBB2A, TUBB3, TUBB4B, TXLNA, UBE2C, UPP1, USP22, VCAN, WDR82, WEE1,
YTHDF1, ZBTB16, ZMYM2
